Organism: Mus musculus
Source: Enrichr library RNAseq Automatic GEO Signatures Mouse
Set type: genes differentially expressed between conditions of a GEO RNA-seq study

Up-regulated or higher (250):
Zfp947, Dnal1, Atp6-ps, Napepld, Zfand5, 2810025M15Rik, Ica1, Zfp68, Prkci, Gm2897, Tpt1, Gm3373, Mras, Ifi44, Lamp2, Emb, Cmas, Eepd1, Atp2b4, Pts, Pygl, Arid4b, Tmem263, Cd27, Zfp36l2,
C1d, Mecom, Anxa4, Spin1, Nedd4, Ociad2, Nab1, Brd1, Atg10, Anxa1, Zfp422, Dipk1b, Bcor, Vkorc1, Atp11a, Nipbl, Rab11fip4, Ncoa4-ps, Card19, Gm29216, Sh3tc1, Cuedc1, Stc2, Mrps33, Aamdc,
Tcf20, Utp18, Itih5, Smarca2, Gsk3b, Arhgef18, Eif2ak2, Abcg1, Ppp2r5a, Pbx1, mt-Nd5, Polr1has, Dhrs3, Dock1, Smarca1, Ptov1, Mroh6, Tppp3, Tnnt1, Plxnb2, Crebl2, Xiap, Ppm1b, Fam217a, Camsap1,
Il12rb2, Jsrp1, Kif21a, Iglv2, Alox5ap, Uhrf2, Zfp972, Cebpa, Foxn3, Clint1, Ppp3ca, Tspan8, Ifi27, Ttc28, Med17, Msantd3, Vldlr, E2f5, Abracl, Lrrc58, Perp, Casp4, Atxn1, Oas1a, Tmed7,
Kif2a, Mtmr2, Tubb5, Cpn1, Myom1, Jak2, Hnrnpa0, Cep15, Zfp62, Ighg2b, Dpysl2, 9030619P08Rik, Pcp4l1, Smarca5, Myct1, Vamp7, Slc25a12, Gpr160, Rundc3b, Pygb, Rock1, Gm6189, Pcbd1, Pam, Map3k1,
Paip1, Slc2a10, Parp9, Eif4g3, Bkgd, mt-Nd4, Poglut3, Mettl15, Extl2, Scyl2, Isl1, Lsm10, Hsbp1, Mylip, Hmgn2, Tab2, Rab11a, Gm9958, Kdm1a, Arl3, Zfp968-ps, Adam10, Mdm4, Dexi, Selenom,
Ndufa12-ps, Iqgap1, P3h4, Ptpn22, Arhgap8, Slc25a41, B230219D22Rik, Slc39a1, B3galt1, Igf2r, Hpgds, Ccdc88a, Mterf1a, Gm6123, Dock11, Oxr1, Ccar2, Treml2, mt-Co1, Pdcd4, Mtmr12, Msi2, Adipor2, Macroh2a1, Ubl7,
Gstk1, Fundc1, Elk3, Rbbp9, Ddx50, Zfp78, Trim30a, Tceanc2, Prrc2c, Apoe, Hmgn3, Sptbn1, Zfp521, Myo1f, Zc3h8, mt-Nd2, Lyz2, Dapp1, G430095P16Rik, Anxa5, Gm3411, Arid1b, Sgce, Rgs18, mt-Cytb,
Osbpl8, Ulk2, Gm5111, Atraid, Tut4, S100a1, Cd9, Guf1, Cux1, Rpl15-ps2, Celf2, Etv6, Fam111a, mt-Nd6, Gm3512, Cpne3, Klhl24, Esr1, Lrrcc1, Wdr13, Atad2, Fbxo11, Ogfrl1, Iqcb1, Gnb5,
Cemip2, Map7d3, Hnrnpa3, Gng11, Arhgdib, Sox4, Eif5a2, Rpl15-ps6, BC049762, Sesn3, B4galt1, Foxp1, Elk4, Armcx1, Zdhhc20, Igkv10-96, Akap13, Ppic, Gnaq, Fsd1l, Fgd1, Klhl9, Marcks, Cyp26b1, Cdkn1b

Down-regulated or lower (250):
Omd Sphk1 Traf7 Prpsap1 Cldn13 Aplp2 Gm8369 Dcaf11 Mars1 Xcl1 Epdr1 Chdh Slc46a1 Cxadr Garem1 Naa40 Gpaa1 Golm1 Mst1r Ncr1 Minpp1 Timm44 Fntb Stx2 Lpcat2
AA415398 Ubash3a Ca1 Endod1 Abcd1 Pfkm P4ha2 Phf19 Atp1b2 Slc2a6 Cops7b Vps52 Lgals1 GM26602 Gm26620 Nup88 Usb1 Gm3468 Rmnd5b Slc4a8 Plekhg6 Gna15 Abcf2 Adcy3 Mta2
Grm1 Fgf13 Patl2 L3mbtl2 Sf3b4 Arhgef7 Zfp747l1 Nup160 Pklr Zfp184 Ppox Tpp1 Cdc42ep5 Kctd21 Gpat3 Cers2 Dact1 Tars2 Sh3gl1 Ppp2r1b Eral1 Actn4 Aqp1 Ccdc86 Utp20
Fgf2 Pth1r Gm15550 Erp29 Slc37a3 Lgals9 Gzmb Spata9 Dolpp1 F8 Cdipt Cracd Ephb4 Nopchap1 Acly Zbtb34 Zfp267 Atp13a1 Gtf2h4 Shmt2 Glo1-ps Map1b Rrp9 Ddah1 Zfp109
Cpsf1 Cyp1a1 Qpct Lama5 Nptxr Sfrp4 Cops8 Cldn20 Stat1 Steap3 Sgsm3 Bcl2l11 Pan2 Ftsj3 Slc39a7 Cnp Nop2 Fam234b Stom Edrf1 Ccdc137 Ark2n Itgb4 Akr1c19 Mon1b
Nfam1 Zdhhc6 Glyctk Atg5 Ifitm10 Rcc1 Odaph Cldn5 Atp9b Pigs Abcb6 Phb2 Hyal3 Thop1 Hcfc1 Enpp3 Slc35a4 Ncaph2 Tgm4 Rpn2 Puf60 Gripap1 Slc66a2 Blm Slc25a38
Gm14654 Tut1 Ppm1l 4930431P19Rik Endou Stac2 Atg4b Ifit1bl1 Tac2 Alox12 Acsl1 Lrrtm2 Pdzph1 Arpin Ly6a2 Rbm38 Slc25a10 Ccne1 Aco2 Slc40a1 Usp51 Traip Timm50 Arhgap19 Asns
Gorasp2 Wfikkn1 H2-Q5 Stoml3 Klrb1a Sgpp2 Dcp1b Edc4 Dda1 Gm20683 Ap1b1 Tap1 Mmp28 Wbp11 Tdg Atad3a Gm15459 Esyt3 Tesmin Zfp142 Wars1 Trdmt1 Tigd3 Spef2 Cmah
Pip4k2c Setd4 Zcwpw2 Zfp623 Zpr1 Ear2 Ndc1 Fermt3 Il1rl1 Scarb2 Chpf Acp6 Trgc4 C1qtnf12 Tmc8 Ap1g2 Pdzd4 Rhag Necap2 Cd300lf Naglu Fbxw5 Napa Sphk2 Mc2r
Nfkbid Zfp784 Gm8242 Gm11474 6430550D23Rik Fastk Mthfsd Perm1 Gipc1 Trappc10 Angpt2 Wdr55 Tgfb2 Mctp2 Ces2g Spire2 Slc7a4 Fech Cyb5r3 Tyw1 Coa5 Cnn3 Actn3 Ms4a4c Gm8116

Set: Mdmx Acts Pervasive Preleukemic-To-Acute GSE164838 1
Study: GSE164838
